Gene list: BRD-K92571446_WZ-3105_HT29_24_h_1.11_um
Species: Homo sapiens
Database: Harmonizome dataset LINCS L1000 CMAP Signatures of Differentially Expressed Genes for Small Molecules
Set type: small molecule perturbation
Association: gene-small molecule associations by differential expression of gene following small molecule perturbation
Measurement: gene expression by L1000 assay

Increased expression (138):
1060P11.3, ACKR3, ADH1B, ADIRF, ADM, ALB, ALDH5A1, ALPL, AOX1, AQP1, ASAH1, ASPN, ATF3, BCL2A1, CA4, CALD1, CCL18, CCN1, CD163, CD36, CD52, CD83, CDK5R1, CDKN1A, CHI3L1,
CLC, CLU, COL11A1, CPE, CPM, CSRP2, CST3, CSTA, CTSL, CTTN, CXCL8, CYFIP2, DEFA4, DLX5, DUSP2, ECHDC3, EGR1, ENO2, ENPP2, EPAS1, EPHX1, F13A1, F8, FOLR1, FOS,
FSCN1, G0S2, GADD45A, GADD45B, GLUL, GNL3L, GPM6A, GPM6B, GPX3, GUSBP3, H1-2, H2BC4, H2BC8, HDAC9, HP, ID1, ID2, IDS, IER3, IFI6, IFITM1, IGFBP3, IGFBP7, JAG1, KLF10,
KRT14, KRT6A, LAMP3, LOX, MAFB, MFAP2, MFAP5, MIR22HG, MME, MMP9, MT1M, MT1X, MTSS1, MXRA7, NPIPB3, NR4A1, NR4A2, PAM, PCDH7, PCK1, PDE1A, PDE2A, PDK4, PLOD2, PRR7,
PRSS21, RAB31, REEP5, RIOK3, RPS6KA2, SAT1, SCGB2A1, SCP2, SCPEP1, SDC2, SELENOP, SEPTIN6, SERPINF1, SFN, SLC25A36, SLC2A3, SNAI2, SNX2, SOD2, SOX4, STK26, TACC1, TEK, TFPI2, TMEM45A,
TMSB15A, TNFAIP3, TSC22D3, TSPAN7, TUBB2A, TUBB2B, TUSC3, TWIST1, VAV3, WIF1, YPEL5, ZNF264, ZNF423

Decreased expression (75):
ABCE1 ACTG2 AGR2 AKR1B10 ALDH1A1 ARHGEF12 ASCC3 ATP1B1 BAZ1A CAPN6 CCNA2 CDKN2A CLTC COA3 CSE1L DHRS2 DKK1 EMG1 FABP7 FBL FCGBP GALNT7 GPX2 GRWD1 HNRNPAB
HPGD IGKC IGL ITGA6 JCHAIN KAZN KEAP1 KRT18 LRIG1 LTF MAP3K4 MCM3 MELK MGAT2 MLPH MRPL12 MRPL17 MRPS2 MRPS35 MYLK MYO10 NR2F2 NUP85 PIP4K2B POLE2
POP4 PPP3CA PRSS2 RAD23B RBM47 REXO2 S100P SF3B3 SLC16A3 SLC7A1 SPINK1 STK10 SUV39H1 TCN1 TFF1 TFF3 TIMM9 TMEM97 TOMM70 TOP2A TSPAN8 UBE3C UMPS USP1 XBP1
